BRD-A52530684_-666_HEPG2_6.0_h_10.0_um
Homo sapiens, Harmonizome dataset LINCS L1000 CMAP Signatures of Differentially Expressed Genes for Small Molecules

Set type: small molecule perturbation
Association: gene-small molecule associations by differential expression of gene following small molecule perturbation
Measurement: gene expression by L1000 assay

Increased expression (31):
ADD3, EFEMP1, AQP1, MARCO, HLA-DQA1, REEP5, ERBB4, CD47, NEBL, CHI3L1, ITGBL1, RUNX1T1, EHD3, EGFL6, NLRP2, THBS2, TFAP2B, TIMP3, UCHL1, TMEM47, 1060P11.3, HBB, ALOX5, H2BC5, ST6GALNAC5,
FBXO11, CP, KCNMA1, ITM2A, CYP4B1, SERPINE2

Decreased expression (52):
- DNAJB1 (DnaJ heat shock protein family (Hsp40) member B1)
- MAFF (MAF bZIP transcription factor F)
- ABL1 (ABL proto-oncogene 1, non-receptor tyrosine kinase)
- GABPB1 (GA binding protein transcription factor subunit beta 1)
- DHRS2 (dehydrogenase/reductase 2)
- NFKBIA (NFKB inhibitor alpha)
- AURKA (aurora kinase A)
- PLAC8 (placenta associated 8)
- KIZ (kizuna centrosomal protein)
- CXCL8 (C-X-C motif chemokine ligand 8)
- RHOB (ras homolog family member B)
- FOSL1 (FOS like 1, AP-1 transcription factor subunit)
- FOXO1 (forkhead box O1)
- JMJD6 (jumonji domain containing 6, arginine demethylase and lysine hydroxylase)
- MYC (MYC proto-oncogene, bHLH transcription factor)
- CDC25A (cell division cycle 25A)
- IER3 (immediate early response 3)
- CDCA4 (cell division cycle associated 4)
- TGFBR2 (transforming growth factor beta receptor 2)
- SMAD3 (SMAD family member 3)
- SINHCAF (SIN3-HDAC complex associated factor)
- NEDD9 (neural precursor cell expressed, developmentally down-regulated 9)
- CSRP1 (cysteine and glycine rich protein 1)
- NFIL3 (nuclear factor, interleukin 3 regulated)
- SERPINB5 (serpin family B member 5)
- S100P (S100 calcium binding protein P)
- TIMM9 (translocase of inner mitochondrial membrane 9)
- MAPK6 (mitogen-activated protein kinase 6)
- CCN2 (cellular communication network factor 2)
- WEE1 (WEE1 G2 checkpoint kinase)
- SMAD7 (SMAD family member 7)
- SAMD4A (sterile alpha motif domain containing 4A)
- CEBPB (CCAAT enhancer binding protein beta)
- DKK1 (dickkopf Wnt signaling pathway inhibitor 1)
- TGFBR3 (transforming growth factor beta receptor 3)
- MAP3K4 (mitogen-activated protein kinase kinase kinase 4)
- VGLL4 (vestigial like family member 4)
- DDX21 (DExD-box helicase 21)
- AKR1B10 (aldo-keto reductase family 1 member B10)
- BAZ1A (bromodomain adjacent to zinc finger domain 1A)
- SUV39H1 (SUV39H1 histone lysine methyltransferase)
- HSPA1A (heat shock protein family A (Hsp70) member 1A)
- HSPA8 (heat shock protein family A (Hsp70) member 8)
- CEBPA (CCAAT enhancer binding protein alpha)
- FASTKD5 (FASTK mitochondrial RNA regulator 5)
- NRIP1 (nuclear receptor interacting protein 1)
- NET1 (neuroepithelial cell transforming 1)
- DDIT4 (DNA damage inducible transcript 4)
- SLC19A2 (solute carrier family 19 member 2)
- MED1 (mediator complex subunit 1)
- TSKU (tsukushi, small leucine rich proteoglycan)
- TBP (TATA-box binding protein)
